BD-69-XG81_0.01uM
Homo sapiens, Harmonizome dataset NIBR DRUG-seq U2OS MoA Box Gene Expression Profiles

Dose=0.01uM, Yuanhuacin, Protein kinase C alpha stimulator;DNA topoisomerase I inhibitor;PKC activator targeting PRKCA, TOP1 (Novartis, 6440205)

Link: https://pubchem.ncbi.nlm.nih.gov/compound/6440205
Set type: drug perturbation
Association: gene-drug perturbation associations by differential expression of gene following drug perturbation
Measurement: gene expression by RNA-seq

Increased expression (119):
KISS1, ATP6V0B, TNIP1, TIMP1, IL1A, SDC4, HMGA1, CXCL8, MT2A, PSMD2, MFSD2B, HRNR, IL4I1, MMP9, SSR3, TGM2, CD59, NME1, TRAF1, PFN1, SPHK1, KRT18, SCG5, SAA2, EFHD2,
IL32, UPP1, FOXD1, MVP, RRP9, ESM1, RHOC, SMAGP, PLAUR, SELENOM, SNU13, SLC25A37, MYEOV, IL24, ARPC4-TTLL3, TMEM132A, RANGAP1, AUP1, PHC2, ID3, FN1, DHX37, CCL3, UQCR11, ZNRD2,
IFITM3, IER3, CD63, CSF2, NOP56, IFRD2, FKBP1A, NEDD4L, MAP2K3, TIMM13, RPL36A-HNRNPH2, TSPAN4, VPS25, ARHGAP22, WWC1, PLAU, SAV1, ALPL, C3, LAMC2, LINC02762, UBA52, SERPINA1, ELOVL1, MAPKAPK3,
PINLYP, PPP1R18, CDC37, SYTL3, GPR176, SYNGR2, GSTO1, EIF3C, TMEM208, KCNMA1, SHC1, LTB, TMEM205, PLPP2, SEMA7A, PSMB7, PFDN2, KIFC3, RPLP2, TMEM158, AREG, ARPC1B, MRPL41, UROD, FXYD5,
ETV4, ASL, SSR4, CAPN2, CIB1, TM4SF1, MYL2, LPXN, GRINA, CTSB, CTSS, GADD45GIP1, FAM174C, FMNL1, LSM7, HDAC5, NAA10, TPST1, RELB

Decreased expression (171):
TMSB4X, MDK, TPM1, CNN1, S100A10, CLU, CRABP2, PDLIM1, HSPB1, KRT17, CLPTM1L, BMP4, EDN2, HAPLN1, PCLO, SYNPO, COL16A1, CRYAB, CPA4, GSTM4, MAGED1, RHOB, SPARC, COL1A1, SMIM29,
CMTM8, SNAPC1, FXYD6-FXYD2, F2R, ACKR3, CD70, CCNI, ERG28, MARCKSL1, GSN, LOXL1, SEMA3B, NINJ1, TNNI3, STRA6, KREMEN2, AP1M2, TRIM16, DHRS2, SSC4D, LAMA5, C1orf198, FDXR, CNN3, EDIL3,
FADS2, TINAGL1, METRNL, KRT80, EHD2, LOXL4, RTN4R, MMP24, PHGDH, HCFC1R1, SDC2, GLIPR2, FOXO6, TNNT2, NPPB, GADD45B, TMEM37, ID1, NPEPPS, TAGLN, SERTAD4, MYL9, ARID1A, ITGB4, MAB21L4,
IRS1, POM121, NDST1, EPN2, N4BP1, MAPK9, MXD3, UTP6, RHOBTB3, JUND, CDC25C, UCP2, ALDH3B1, FTL, UBL4A, ANXA10, RNPEP, CBX2, HEATR6, APLP1, GLIS2, PXMP2, CALB2, KNSTRN, HNRNPA0,
MAP3K20, HJURP, SAC3D1, MOB3B, PARP6, STMN1, NTM, NFIB, TK1, ZMYM3, UBXN2A, HAUS4, LMBR1, TTYH1, FHL2, MAGED2, NCAPD2, SUN2, KRT81, SOCS1, LRRN1, SOX4, LONP1, ALAD, GNAS,
SMARCC2, ARL6IP1, ANKRD2, PTBP3, PIANP, TUBB2B, CAVIN1, ALOX5, PNISR, HEBP2, OLFML3, TULP3, CITED2, UNC119, ERP29, CDCA3, OGG1, GAS6, DOK7, COMMD6, TUBA1A, TCF7L1, FDFT1, EFEMP2, CALM3,
NTPCR, KRT8, CDKN1C, IFI30, KDM1A, ESYT1, PLBD2, DNAJB2, CGB8, CRMP1, DCAF5, SYTL1, KLHL29, GLS2, CADM4, COG4, BUB1B, ECH1, SYT17, HR, TRIM5
